Organism: Homo sapiens
Source: Harmonizome dataset LINCS L1000 CMAP CRISPR Knockout Consensus Signatures
Set type: gene perturbation
Association: gene-gene associations by differential expression of gene A following perturbation of gene B
Measurement: gene expression by L1000 assay

Increased expression (249):
RPS4Y1 KDM5D EIF1AY SNCA NTS USP7 GREM1 ENO2 MMP1 PRAME TPM2 OLFM4 GRIA2 SRGN PLTP TCN1 ABCC4 S100A9 MMP9 LEFTY1 PRKCA BCL2A1 EMP3 EIF5A LCN2
REG1A LTBP2 CST7 KAT2B DDX3Y CRYM AQP9 SLC6A8 SORBS3 TFF3 KCND3 MT1X CCL5 SERPINB6 FGR VOPP1 TPSAB1 QPCT BASP1 DES RNASE2 APMAP VPS51 DCXR ADAMTS1
FASN PLEK SELENBP1 CST3 CRELD2 NME4 FCER1G PUF60 IL7R NIBAN1 NPRL2 NKX3-1 CNN1 CYBB PRKAR2B FLOT2 ELANE ZMIZ2 CKAP4 CXCL6 TSPO WNT5A CLC FCGR3B KIAA0930
HMGA1 BNIP3 PITX3 ADAMDEC1 FADS1 CEACAM5 SPON2 DNM1 KLRB1 TMEM158 PRTN3 BCL11A WFDC1 HBD ZIC1 NKG7 ITGA5 CYFIP2 ENTPD6 SYNM SERPINE2 MNDA APPBP2 BIN1 GPM6A
FLNC NNMT RTN3 AP2S1 MOK PCGF2 TSPAN4 GBE1 GSDME PRKACB PYGB REG1B ZBTB18 MMP12 JCHAIN C1orf115 COL6A1 USP9Y CYBA RGS4 QSOX1 SPOCK1 UROD CCL19 TMSB15A
PF4 ARPC4 GALNT7 TBXA2R AZU1 RCAN1 HAMP CSF2RB VIM ATP6V0E2 APBA2 FLOT1 SLC7A5 LGR5 SLC25A1 PHACTR1 FPR1 PRKCSH SV2A CLSTN1 NT5DC2 MBD1 ZNF580 TPST2 COL6A2
MAN1C1 SORBS1 CFH PRF1 SYNGR3 ODC1 IFT27 TGM2 CXCL1 GPRASP1 RAB26 TGFB1 SLC25A11 MYBL2 CDH2 CCNF TECR CHD1L HMG20B P4HB GPC1 TMEM231 JMJD6 CD2 C1R
CBX7 SUCLG2 RAPSN PRR16 LTBP1 PDE4A BSCL2 REX1BD CNP MT1F SLC44A4 ITGAM DIPK1A MME PFN2 TRIM28 BAMBI CBS FAM171A1 CCDC28B GJA1 CUTA PLN TIMM22 DEGS1
CFD RAB1B GTPBP1 SORBS2 FGFR3 IL18RAP AARS1 RAB13 ACTG2 CPA3 LCK ARL2 RGS10 COL1A2 FECH PCOLCE MAP3K5 DLG3 VPS72 FKBP9 SPARC EHMT2 MICAL2 MMP3 S100A8
SLC38A10 MTCL1 VPS4A INTS1 SPCS3 COCH LRIG1 ARHGAP1 TLE5 GNLY CD40 TFPT LPGAT1 BAZ1B TRIM2 GDF15 FANCA LAPTM5 PCCA CD320 MAN2B1 PLOD2 GYPC ACP3

Decreased expression (250):
PEG10, DHRS2, ID3, XIC, TNFSF10, KRT7, KLK5, CCNG2, KRT14, ANXA3, MGP, CCN2, CRK, TACSTD2, CAPRIN1, ATF3, SIRT3, CRABP2, IFI27, TSPAN13, RBM47, SLC38A1, ITGA6, DUSP5, ATP6V1G1,
HACD3, TIMP3, ZBED2, TM4SF1, ATP6V1C1, S100A2, DKK1, KLF6, ASS1, CD55, PTGER4, PEG3, EIF5, NFATC3, ABAT, SLPI, FZD6, ZNF165, SIX1, CTNND1, CDS1, CDH1, ID2, PLK2, CXCL10,
LYRM2, ADGRG2, VAMP8, TGFBR2, CKS2, ENPP1, RAD23B, EXOC5, HSPA1A, F2RL1, SFRP4, GBP2, SERPINA3, ADIRF, AKR1C3, TRAM1, PTN, EMP1, SERPINA5, KRT17, CCNA2, LEPROT, RHOBTB3, DAAM1, IGF2BP3,
LYPLA1, HSPB8, EFHD1, SCGB2A2, SOX4, ADGRF5, CREB1, FABP5, MRPL13, H2AC6, GAB2, THBS4, PMAIP1, DCPH1, TPD52L1, OLFML2A, CTTN, CD93, MARCHF5, POLR2K, TMEM70, SC5D, CRYAB, PRNP, RBMS1,
NPR3, LPAR6, CEACAM1, HSP90AA1, NCK1, PKP2, CDH3, POLR2D, ACTR10, FOLR1, GALNT3, SGPP1, RABGGTB, EPCAM, TSC22D1, HMOX1, TCF7L2, MYOF, EGR1, CAV1, MIR22HG, MALL, FGFR1, ADAM10, CX3CL1,
IL18, AKR1B10, PSMA3, EZR, JAK1, PELI1, GPX3, PEX3, LAMA3, CCNC, DMAC2L, IFI44L, AHR, LGALS3, ZBTB35, CD34, TMOD3, SLC39A6, BCAR3, CLIC5, ELL2, KRT19, ATAD2, KIF14, ID4,
TMEM135, TRMT11, SPTSSA, SERPINB5, ARMCX3, HNMT, SCGB1D2, FADD, RAB4A, RAB9A, RAB1A, RANBP9, AFF4, PLAU, RDX, SPRY1, ORMDL2, EPAS1, FRS2, DAPK1, HOXA5, MED21, NLRP2, KLK6, EGR2,
EMCN, ARHGDIB, MPZL2, TENT5A, NFKBIA, MEX3D, MXRA5, TXN, RPS6KA3, ASAP1, AREG, NEAT1, MARCHF7, TANK, EML4, PPP2CB, SCAF11, SKAP2, LIMA1, GATM, UFM1, VPS28, RCBTB2, YIPF6, GCH1,
ELF1, GPC3, CLDN4, FABP4, PHACTR2, SPATS2L, YIPF5, ATG5, ZMAT3, RASA4, DLST, ENPP2, ID1, GNA13, PTPN13, EMC2, KLF5, IL6ST, SCNN1A, TTN, YES1, MLLT10, LAPTM4A, ABHD3, DENND1B,
RRAGC, ARHGEF3, CADM1, PTTG1IP, CRYZ, H2BC5, UTRN, COL11A1, RGCC, HMBOX1, FBXL12, CAV2, THAP9-AS1, ACTA2, HSPD1, CGRRF1, KLK10, COMMD10, GDPD3, MRPS28, RAB11FIP1, AK4, KLHL41, HSPA4L, PLS1

Gene set: TRIM61
tripartite motif containing 61 (NCBI Entrez Gene Database, 391712)
Link: https://ncbi.nlm.nih.gov/gene/391712
